Organism: Homo sapiens
Source: Enrichr library LINCS L1000 Chem Pert Consensus Sigs
Set type: genes differentially expressed after treatment with a drug or compound
Resource: https://maayanlab.cloud/sigcom-lincs/#/Download

Up-regulated or higher (246):
RPL36, MT1E, P2RX5, EEF1A2, AP3S1, PLEK, PDZK1, DNMT3B, LAMP5, PBX3, CTSH, AP1S1, MATN2, BRIP1, GATM, IFIT1, COX7C, POLG2, DEPP1, RASSF2, MT1HL1, NEFM, ARMCX2, CLU, CD83,
WASHC4, RAB29, UGCG, SRC, NXT2, LIPT1, OXTR, RBBP4, ERLIN2, PLCG2, CPS1, XPO7, TAF9B, FABP5, ADIRF, CD79A, C7, IFI44L, MGP, NKAIN1, TMEM45A, CRABP1, ELOB, KCNMB4, VWF,
IRF7, PDGFD, CTSZ, RPS5, HILPDA, LRRC17, TPBG, SCGB2A2, TFF3, IL1B, GAP43, ARHGDIB, PLSCR4, SINHCAF, SPRR3, POLR3G, KBTBD11, HOPX, SERPINB2, B3GALNT1, MT1X, GOLGA8H, IFIT5, MTHFD1, DUSP5,
HAL, SPINK5, CASP2, ATP5PD, RCAN1, PSME1, ADM, SCGB1D2, MRPL39, RIDA, PCNA, IFI44, LDB2, HERC5, SHOX2, EZR, EAF2, THBD, EMP2, ADRB2, RGS5, PLAAT3, RRAGD, FMO2, BEX1,
NES, HK2, CPE, COX7A2, PLPBP, PI3, MKNK2, COX5B, RNF125, HNRNPL, SSR3, MT1H, UGT2B28, SASH1, RFTN1, MS4A1, GAL, STOM, DBI, DLK1, AKAP12, MT1F, IFI6, RHOB, TFF1,
JCHAIN, B3GNT2, HMGCS1, CRABP2, ARMCX6, DAXX, CXCL12, PPP1R16B, AMDHD2, RPS26, SUMO3, GJA1, SKAP2, ZFHX4, GRB14, ERH, OGFOD1, BCAT1, RPS27L, LAT2, HTR3A, MGLL, LY6D, MCM6, ACAT2,
STAR, VCAM1, MBD5, SLC2A5, TESC, PDGFRL, SNRPD2, PIP4K2C, BLNK, CSRP2, PRKCH, SPRR2B, EFHD1, CHMP2A, CDH5, BAX, PECR, DEFB1, LYPD3, RHCG, BAG4, LMNB1, WASF1, NANOG, FLT3,
FAM162A, IGF2BP3, KIF14, MX1, PIK3C2B, SHCBP1, STC2, CA12, PAX5, TIMM8B, CITED1, CYCS, SPINK2, COX7B, SRGN, CTTN, MTUS1, IFI27, CAST, BBOX1, PHLDA1, MARCKSL1, PFKL, CRYZ, IFIT3,
RTN2, PTX3, SNRPG, LPL, SLIRP, FTO, LMO2, TTC39A, RBBP8, LY86, HEY1, CHSY1, CA2, LGALS1, LSM5, STC1, FGB, FSTL1, ABHD10, HOXC6, ERG, UQCRQ, GM2A, ADH5, MSMO1,
HSPA4L, CDC42, PPP1R3C, MT2A, MT1G, DMAC2L, POLE2, PLIN2, ASCL1, ISG15, AK4, BTK, EIF2S3, TYRP1, IGFBP5, CXCL14, PLK2, GFRA1, PTTG1, TMEM38B, RAPGEF5

Down-regulated or lower (247):
ABCC1, ABCC10, ABCG1, ACSL3, ACTN1, ADGRE2, ADGRE5, AEBP1, AGR2, AKR1C1, AKR1C2, ALDH1A1, AMIGO2, ANKRD10, ARRB2, ASGR2, ASNS, ASPN, ATP2B1, AZGP1, B4GALT3, BCL11B, BRD4, BTBD3, BTN3A3,
CAMKK2, CAPN1, CASP10, CASP8, CCL13, CCL18, CCN2, CCR2, CD14, CD1E, CD2, CD4, CDC37, CDS1, CEBPB, CFB, CFTR, CHST2, CIAO3, CKB, CLC, CLEC7A, COL10A1, COL16A1, COL4A5,
COL4A6, COMP, CPM, CREB1, CTSK, CTSS, CXCL10, CXCL11, DAPK1, DGKA, DGKZ, DLX5, DSP, E2F2, EFHC2, EFNB2, EGR1, EGR3, EHBP1L1, EHF, EIF1AY, EIF3D, ENC1, EPB41L3, EPCAM,
FABP1, FAM171A1, FBXL12, FCER1A, FCGR2B, FCGR2C, FILIP1L, FN1, FOSB, FOXA2, FPR1, FPR3, FUT9, FYB1, GAS6, GASK1B, GATA2, GBP1, GCNT3, GNA11, GNA15, GPR161, GPX2, GRIA2, GSDMB,
HACD1, HEPH, HES1, HMOX1, HOXB2, HPGD, HSPA8, ID1, IFRD2, IKZF1, IL10RA, IL27RA, IL32, IL6R, IL7R, INHBA, INPP5A, IRS2, ITK, ITPR3, JAG1, JUNB, KCTD5, KDM5D, KDM7A,
KIF5B, KLF13, KLF5, KRAS, KRT17, KRT18, KRT7, KRT81, LAMB3, LCN2, LDLRAD4, LEF1, LGR5, LIMCH1, LMO3, LPAR6, LRRC15, LTF, LUM, MAEA, MAL, MANSC1, MAP7D1, MAPKBP1, MB,
MCOLN1, MECOM, MFAP5, MICAL2, MICAL3, MICALL1, MLXIP, MMP1, MMP7, MOK, MRPL12, MS4A6A, NACC2, NAPA, NDFIP1, NDP, NOTCH1, NPTN, NR4A1, NR4A2, NT5E, ODC1, OPTN, PCDH9, PDE4DIP,
PDGFC, PELI1, PGGHG, PICALM, PIEZO1, PIP5K1B, PITRM1, PLCE1, PLEKHB1, PLXNA1, PMM2, POSTN, PPFIBP2, PPOX, PRKCZ, PSMF1, PTGS2, R3HDM4, RAMP1, RASA4, RELB, RGCC, RNF6, ROBO1, ROCK2,
RPS4Y1, RRS1, RXRA, S100A2, SEC16A, SEMA3C, SLC26A2, SLC7A5, SNAI2, SNAP25, SORBS1, SOSTDC1, SPON1, SPP1, SREBF1, ST14, ST18, STAM, STAP2, SULF1, SVIL, SYNC, TAPBPL, TCF12, TCIM,
TGFBI, TLR4, TMEM158, TMPRSS2, TNFAIP2, TNFRSF25, TNIP1, TOB1, TPPP3, TPSAB1, TPSB2, TSPAN4, TSPAN8, TSPO, TST, TXNIP, VPS37B, VTCN1, WFDC1, WNT5B, YME1L1, ZNF266

Gene list: Levosimendan
